Gene list: BRD-K43620258_3,5-dichloro-2-hydroxy-N-(2-methoxy-5-phenylphenyl)benzenesulfonamide_CORL23_6.0_h_80.0_um
Species: Homo sapiens
Database: Harmonizome dataset LINCS L1000 CMAP Signatures of Differentially Expressed Genes for Small Molecules
Set type: small molecule perturbation
Association: gene-small molecule associations by differential expression of gene following small molecule perturbation
Measurement: gene expression by L1000 assay

Increased expression (106):
- 1060P11.3
- AARS1 (alanyl-tRNA synthetase 1)
- ADAMTS1 (ADAM metallopeptidase with thrombospondin type 1 motif 1)
- ADGRE5 (adhesion G protein-coupled receptor E5)
- ALDH3A2 (aldehyde dehydrogenase 3 family member A2)
- APOBEC3A (apolipoprotein B mRNA editing enzyme catalytic subunit 3A)
- APOBEC3B (apolipoprotein B mRNA editing enzyme catalytic subunit 3B)
- ARHGEF2 (Rho/Rac guanine nucleotide exchange factor 2)
- ARHGEF3 (Rho guanine nucleotide exchange factor 3)
- ASNS (asparagine synthetase (glutamine-hydrolyzing))
- ATF3 (activating transcription factor 3)
- ATF4 (activating transcription factor 4)
- ATP2B1 (ATPase plasma membrane Ca2+ transporting 1)
- BCLAF1 (BCL2 associated transcription factor 1)
- BTG1 (BTG anti-proliferation factor 1)
- C5AR1 (complement C5a receptor 1)
- CCR7 (C-C motif chemokine receptor 7)
- CD55 (CD55 molecule (Cromer blood group))
- CDKN1A (cyclin dependent kinase inhibitor 1A)
- CHI3L1 (chitinase 3 like 1)
- CHIC2 (cysteine rich hydrophobic domain 2)
- CITED2 (Cbp/p300 interacting transactivator with ED-rich tail 2)
- CXCL8 (C-X-C motif chemokine ligand 8)
- DDIT3 (DNA damage inducible transcript 3)
- DDX21 (DExD-box helicase 21)
- DHRS2 (dehydrogenase/reductase 2)
- DKK1 (dickkopf Wnt signaling pathway inhibitor 1)
- DSP (desmoplakin)
- EGFR (epidermal growth factor receptor)
- EMP1 (epithelial membrane protein 1)
- EPN2 (epsin 2)
- ETS1 (ETS proto-oncogene 1, transcription factor)
- FLNA (filamin A)
- FLNB (filamin B)
- FOSL2 (FOS like 2, AP-1 transcription factor subunit)
- G0S2 (G0/G1 switch 2)
- GAB2 (GRB2 associated binding protein 2)
- GADD45A (growth arrest and DNA damage inducible alpha)
- GDF15 (growth differentiation factor 15)
- H1-10 (H1.10 linker histone)
- HERPUD1 (homocysteine inducible ER protein with ubiquitin like domain 1)
- HMOX1 (heme oxygenase 1)
- HSPB1 (heat shock protein family B (small) member 1)
- IER3 (immediate early response 3)
- IFRD1 (interferon related developmental regulator 1)
- JMJD1C (jumonji domain containing 1C)
- JUN (Jun proto-oncogene, AP-1 transcription factor subunit)
- KDM6A (lysine demethylase 6A)
- KLF2 (KLF transcription factor 2)
- KLF4 (KLF transcription factor 4)
- KLF6 (KLF transcription factor 6)
- LEF1 (lymphoid enhancer binding factor 1)
- MAP1B (microtubule associated protein 1B)
- MBNL1 (muscleblind like splicing regulator 1)
- MCL1 (MCL1 apoptosis regulator, BCL2 family member)
- MGLL (monoglyceride lipase)
- MMP1 (matrix metallopeptidase 1)
- MMP3 (matrix metallopeptidase 3)
- MT1G (metallothionein 1G)
- MT1H (metallothionein 1H)
- MT1X (metallothionein 1X)
- MT2A (metallothionein 2A)
- NAMPT (nicotinamide phosphoribosyltransferase)
- NBPF10 (NBPF member 10)
- NFIL3 (nuclear factor, interleukin 3 regulated)
- NT5E (5'-nucleotidase ecto)
- ODC1 (ornithine decarboxylase 1)
- PCK2 (phosphoenolpyruvate carboxykinase 2, mitochondrial)
- PCP4 (Purkinje cell protein 4)
- PDCD4 (programmed cell death 4)
- PELI1 (pellino E3 ubiquitin protein ligase 1)
- PER1 (period circadian regulator 1)
- PHLDA1 (pleckstrin homology like domain family A member 1)
- PLAC8 (placenta associated 8)
- PMAIP1 (phorbol-12-myristate-13-acetate-induced protein 1)
- PPP1R15A (protein phosphatase 1 regulatory subunit 15A)
- PRNP (prion protein (Kanno blood group))
- PTP4A1 (protein tyrosine phosphatase 4A1)
- RHOB (ras homolog family member B)
- RPL36 (ribosomal protein L36)
- S100A11 (S100 calcium binding protein A11)
- S100A12 (S100 calcium binding protein A12)
- SAT1 (spermidine/spermine N1-acetyltransferase 1)
- SERPINB1 (serpin family B member 1)
- SERPINB2 (serpin family B member 2)
- SERPINE1 (serpin family E member 1)
- SLC5A6 (solute carrier family 5 member 6)
- SLC7A1 (solute carrier family 7 member 1)
- SLC7A11 (solute carrier family 7 member 11)
- SMC1A (structural maintenance of chromosomes 1A)
- SNHG32 (small nucleolar RNA host gene 32)
- STAT1 (signal transducer and activator of transcription 1)
- STK26 (serine/threonine kinase 26)
- TAF1D (TATA-box binding protein associated factor, RNA polymerase I subunit D)
- TFF1 (trefoil factor 1)
- TICAM1 (TIR domain containing adaptor molecule 1)
- TM4SF1 (transmembrane 4 L six family member 1)
- TNC (tenascin C)
- TNFAIP3 (TNF alpha induced protein 3)
- TNFRSF10B (TNF receptor superfamily member 10b)
- TPD52L1 (TPD52 like 1)
- TSC22D1 (TSC22 domain family member 1)
- TSC22D3 (TSC22 domain family member 3)
- TXNRD1 (thioredoxin reductase 1)
- XBP1 (X-box binding protein 1)
- ZFP36 (ZFP36 zinc finger CCCH-type)

Decreased expression (40):
- MSMB (microseminoprotein beta)
- TFPI2 (tissue factor pathway inhibitor 2)
- ATF5 (activating transcription factor 5)
- C1S (complement C1s)
- VCAM1 (vascular cell adhesion molecule 1)
- SRI (sorcin)
- LPCAT1 (lysophosphatidylcholine acyltransferase 1)
- CIAO3 (cytosolic iron-sulfur assembly component 3)
- SOX11 (SRY-box transcription factor 11)
- B3GNT1
- ROBO1 (roundabout guidance receptor 1)
- PXDN (peroxidasin)
- RRM2 (ribonucleotide reductase regulatory subunit M2)
- IGF1R (insulin like growth factor 1 receptor)
- CDH11 (cadherin 11)
- TMEM47 (transmembrane protein 47)
- GJA1 (gap junction protein alpha 1)
- CORO1A (coronin 1A)
- DNAJB6 (DnaJ heat shock protein family (Hsp40) member B6)
- CEACAM5 (CEA cell adhesion molecule 5)
- ANOS1 (anosmin 1)
- BCL11A (BCL11 transcription factor A)
- TOR1A (torsin family 1 member A)
- TNFSF10 (TNF superfamily member 10)
- SCD (stearoyl-CoA desaturase)
- SNRNP25 (small nuclear ribonucleoprotein U11/U12 subunit 25)
- PLEKHA5 (pleckstrin homology domain containing A5)
- DENND1B (DENN domain containing 1B)
- VLDLR (very low density lipoprotein receptor)
- PIK3C2B (phosphatidylinositol-4-phosphate 3-kinase catalytic subunit type 2 beta)
- SERPINF1 (serpin family F member 1)
- COG7 (component of oligomeric golgi complex 7)
- H4C3 (H4 clustered histone 3)
- UCHL1 (ubiquitin C-terminal hydrolase L1)
- FABP5 (fatty acid binding protein 5)
- GUCY1A1 (guanylate cyclase 1 soluble subunit alpha 1)
- AMACR (alpha-methylacyl-CoA racemase)
- HPGD (15-hydroxyprostaglandin dehydrogenase)
- CCNF (cyclin F)
- C1R (complement C1r)
